Organism: Homo sapiens
Source: Harmonizome dataset NIBR DRUG-seq U2OS MoA Box Gene Expression Profiles
Set type: drug perturbation
Association: gene-drug perturbation associations by differential expression of gene following drug perturbation
Measurement: gene expression by RNA-seq

Increased expression (3):
- HDAC5 (histone deacetylase 5)
- CRYAB (crystallin alpha B)
- PTP4A3 (protein tyrosine phosphatase 4A3)

Gene list: BA-06-GI09_10uM
Dose=10uM, 1-(3-Pyridin-3-ylisoxazol-5-YL)methanamine, Cytochrome P450 CYP2A6 Inhibitors targeting CYP2A6 (Novartis, 11993865)
Link: https://pubchem.ncbi.nlm.nih.gov/compound/11993865
